# CCT-251545

Organism: Homo sapiens
Source: Enrichr library LINCS L1000 Chem Pert Consensus Sigs
Set type: genes differentially expressed after treatment with a drug or compound
Resource: https://maayanlab.cloud/sigcom-lincs/#/Download

Up-regulated or higher (246):
ACACA, ACKR3, ACSL1, ADPRM, AGT, AK4, AKAP12, AKR1C1, AKR1C2, ALOX5AP, APOC1, AQP3, ARG1, ARMCX5, ASNS, ASS1, AUTS2, BCAT1, BCL2A1, BLVRB, C1QA, C1QB, C2, C5AR1, CA12,
CAMK2N1, CBS, CCL20, CCNB1IP1, CD14, CD163, CD36, CD52, CD9, CDH6, CDS2, CEACAM5, CEACAM6, CEACAM8, CELSR1, CFB, CFD, CHD7, CHST1, CLNS1A, COL5A2, COL6A3, COLEC12, CRABP2, CSTA,
CTSH, CXCL1, CXCL3, CXCL8, CYB5A, CYP4B1, CYP51A1, DACH1, DDIT4, DEFA4, DEPTOR, DHCR7, DHRS2, DLK1, DNTT, DOK5, EIF2AK3, EIF4EBP1, EMX2, ENC1, EPS8L1, EPYC, ESR1, ESRP1, F13A1,
FAM107A, FBXO11, FCGR2B, FCN1, FOSL2, FOXO1, FPR1, FRMD4B, FTH1, FXYD3, FZD5, GAB2, GALNT1, GASK1B, GNPDA1, GPNMB, GPX1, HBB, HMG20B, HMGCS1, HMOX1, HSD17B7, HSPE1, HTR2B, IDH1,
IER3IP1, IFRD2, IGFBP2, IGFBP3, IL1R1, IL1RN, IMPDH2, INHBA, INSIG1, ITGAM, KLK10, KLK11, KLK6, KLK7, KLK8, KRT6A, LCN2, LIPA, LIPT1, LRIG1, LRPPRC, LRRC17, LTF, LY96, LYZ,
MAFB, MAIP1, MECOM, MEIS2, MFAP2, MFAP5, MLPH, MMP10, MMP8, MRPS30, MRS2, MSLN, MSMO1, MUC16, MYC, NAMPT, NARS2, NAT1, NDUFAF4, NEBL, NIP7, NME5, NOP10, NOP16, NQO1,
NR2F1, NRCAM, NREP, NSDHL, NUDT15, NUP58, OLFML3, PAK1IP1, PCNA, PCOLCE, PI3, PIR, PLBD1, PLCB1, PLTP, PNO1, POLR1D, POLR3G, PPARG, PPID, PPP1R13B, PRPF4, PSMD5, PTX3, PUS7,
PYCR1, QDPR, QRSL1, RABEPK, RGCC, RGS4, RNASE1, RNASET2, RPL36, RPS5, RPS6KA2, RRAGD, RRP15, RSL1D1, S100A12, S100A14, S100A8, S100A9, S100P, SAMSN1, SCD, SCGB2A1, SCNN1A, SERINC5, SERPINB2,
SERPINF1, SERPINH1, SH3TC1, SLC12A8, SLC16A1, SLC16A6, SLC31A1, SLC38A6, SLC39A8, SLC7A11, SLPI, SPARCL1, SPON1, SRD5A1, SRPX2, SST, ST6GALNAC5, STAB1, STC2, STEAP1, TACSTD2, TBC1D16, TMEM126B, TMPRSS4, TNNT1,
TPM4, TRIB3, TWIST1, TXN, TXNDC9, TYROBP, URB1, USP46, USP7, UTP14A, VASH2, VEGFA, VSIG4, VSNL1, WASHC4, WDR12, WFDC2, WT1, YAP1, ZBED2, ZNF91

Down-regulated or lower (241):
LXN, CDKN2C, AKAP7, MMP7, CDC25B, SOX10, CHST3, ROPN1B, GABRP, PLK1, PDCD4, ADO, PROM1, NELL2, KRT7, PCSK1N, DEPP1, TPX2, CD8A, CD40, PLCB3, FGFR3, ANXA5, ATP5IF1, PRC1,
CASP2, TNIK, SLC35A2, RBBP7, IGSF3, TM4SF4, HMGN1, CXCL13, KRT19, MET, TAGLN2, SRGAP2, CTNND2, CPVL, SOX9, RNF11, VNN1, ICMT, TUBA1A, KIFC1, USP11, CRYAB, GTSE1, EHD3, TOP2A,
JCHAIN, PRR11, DDB2, RAP2A, CHN2, ITM2A, ASPM, IL2RG, JADE1, S100A10, SERPINA3, CBX5, E2F2, NKX2-2, MAP3K5, KIF20A, AKT3, ADD3, REG1A, TESC, AGRN, MACF1, CCP110, SYNM, ACTN4,
UBA1, TXNIP, NDE1, RASSF4, MAMLD1, PGAP3, LGALS1, VTCN1, EEF1A2, TIMM17B, TCAF1, SLC7A5, XPO7, CXCL9, CDKN1A, MXRA8, RHOC, TMT1A, HOXC6, OBSL1, IER2, SFXN3, HLA-DOB, TROAP, HSD17B2,
KIF14, OLFM4, TSPYL5, ITGA3, APOLD1, COL15A1, DUSP5, ATP1A1, CCL5, ZBTB20, ITGA7, IARS2, CXCL12, SAMHD1, GSTA1, CDCA3, DDX17, REG1B, NEK2, WEE1, AMIGO2, NR3C1, ARHGAP29, MGP, DNAJC6,
DKK1, RPS6KA1, SLC37A4, GSTM3, SLC4A4, APOD, CDC50A, PEG10, PNMA8A, MATN2, CTSW, KIF18B, LY75, WWP2, ANPEP, BEX1, FOSB, GGA1, RAD21, KRT8, CCL19, NOTCH2, RNF128, GSDMB, GEM,
CCL21, FHL1, PTCH1, CYP26B1, RBM34, CENPF, WWC3, ADAM28, SMARCA2, KRT81, PRKCSH, ARHGAP19, PRF1, ALDOB, COL9A2, MMP1, DLC1, EFHD1, PLCL2, PLXNB2, MPHOSPH9, TBXA2R, GBP1, GZMB, AHNAK,
CHD4, KCNJ16, SLAMF7, TSPAN13, POSTN, ABCC3, TFPI2, FOXM1, DEGS1, JAK1, SYNE2, PAX6, APOBEC3B, SMARCC2, IKBKE, CENPE, PTGS2, NFIB, PLA2G2D, NPTX2, PBLD, CIT, WDTC1, CCN2, AXL,
TNFRSF17, CYP3A5, PINK1, GNG11, UBR7, TSPYL2, NCAPD2, ARHGEF9, MYBL1, SNX1, TRAPPC3, MFGE8, NPY1R, IGFBP5, COL4A3, HABP2, ATP10D, SLC26A2, SPINK2, PPP1R1A, VCL, RACGAP1, MIA, ATAD2, PTTG1,
KAT2B, FXYD2, PADI2, SFRP1, APLP2, PLEK2, ANKRD10, HMGN2, FABP7, ANK3, RPS6KA5, GNAS, DNAJB2, SYDE1, CCN1, GALC
